Chlorambucil-4.5 mg/kg in Corn Oil-Rat-Bone marrow-3d
Rattus norvegicus, Enrichr library DrugMatrix

Set type: genes differentially expressed in rat or human cells and tissues after a compound
Resource: https://ntp.niehs.nih.gov/drugmatrix/

Up-regulated or higher (306):
Isy1, Ptgds, Dstn, Amfr, Tk1, Fcna, Ikzf5, Sirt2, Rps5, Prf1, Skap2, Lyz2, Ybx1, C3, Selenbp1, RT1-Da, Clic2, Atp5mf, Lrg1, Xpo7, Chst12, Khk, Bpgm, Farsb, Pip4k2a,
Cpeb4, Lamtor2, Os9, Cox7a2l, Lgals3, Clta, Vsir, Eef1b2, Gch1, Clec4a3, Adra1b, Zmat2, Cdr2, Rpl6, Tmbim6, Usp7, Ppm1a, Fbxo9, Cox17, Lcn2, Id2, Tsc22d3, Ndufb7, Ppp3ca, Prdx1,
S100a9, Laptm5, Ca2, Ptpa, Ccng1, Tmem256, Uqcrc2, Sdf2l1, Hbs1l, Hal, Mrpl27, H2az2, Ptpn18, Rps7-ps20, Slc48a1, Exosc5, Acta2, Hexa, Gpnmb, Coxfa4l3, Itgb2, LOC120101643, Nop10, Sparc, Plcl2,
Park7, Apoa1, Ctsf, Dhrs1, Npc2, Pecr, Mgst1, Orm1, LOC120102456, Psmc1, Uqcrh, Memo1, Hnrnpf, Plbd1, Cstb, Nap1l1, Anpep, Fkbp5, Ypel3, Anxa1, Csde1, Folr1, Ceacam1, Isca1, Lilrb4,
Rgr, Lsp1, Hmox1, Ypel4, Tspan8, Nptxr, Glod5, Mrps35, Eif3h, Ccr5, Dazap1, Gata1, Ciao2a, Ethe1, Ccl6, Cdc42, Ssb, Sdf4, Mov10, Timm17b, Sert1, Mmp9, Col10a1, Dohh, Lgals3bp,
Atosb, Tubb4b, Rhoa, Atp1b3, Cnn2, Gadd45a, Hp, Lsm3, Ccni, Manf, Oas1k, Stmp1, Clk3, Arpc1a, Cd14, Rapsn, Ubxn6, Acp6, Slpi, Hmg20b, Snx3, Wdr45, Churc1, Rmdn3, Rnf10,
Kcna2, Psenen, Notch1, Eef1e1, Etfb, Atp5po, Gpsm3, Kmt5a, Bach1, Bri3, Prr13, Ifrd2, Spp1, Atp5f1a, Glul, Mag, Tuba1b, Rmnd5a, Mylk2, Rps20, Llph-ps1, Tnf, Smox, Psmb4, Tpt1,
Adora3, Bnip3l, Creg1, Emc6, Psmd4, Slc7a7, Rsad2, Tyrobp, Cdkn3, Slc16a3, Mkrn1, Fech, Rps8, Gclm, Nme1, Rab5if, Bud31, Alox5ap, Gda, Galnt1, Tcp11l2, Bcas2, Asic3, Ran, Cyp1a1,
Luc7l2, Ybx3, Phospho1, Ywhag, Rhog, Smap2, Tsc22d1, Taldo1, Sqor, Lamtor4, Gss, Ifrd1, Mrpl53, Brd2, Selenop, Btf3, Papss1, Prex1, RGD1564906, Tmem176a, Prpf39, Fcgrt, LOC498277, Akt2, Rpl29,
Mmp14, Pcsk7, Cpt1a, Septin1, Hspa5, Fabp4, Rnf130, C1qb, Alox5, Mgat3, Ucp2, C1qc, Alox15, Cdc25b, Nudt4, Mob2, Nlgn2, Wbp2, Rpl35a, Hcfc1r1, Hemgn, Chst10, Septin9, Ogfrl1, Ibsp,
Urah, Arpc1b, Cdc42ep3, Copz1, Srsf11, Map4k2, Larp4b, Cndp1, Popdc2, Pklr, Fam117a, Pglyrp1, Abcb10, Msrb1, Pdcd6, Capg, Morc3, Ube2r2, Psmd13, Tacc3, Degs1, Edf1, Carhsp1, Per1, Psme4,
Cyp1b1, Pnpla2, Emb, Hmbs, Orai1, Adgre5, Mgp, Cotl1, C1qa, Gpcpd1, Snx2, Ddx27, Lage3, Rpl39, Vim, Anapc11, Rbm3, Hdgfl2, Pabir1, Asns, Cox7b, Fmnl1, Capn15, Tnfsf12, Macir,
Capn9, Mmp2, Klf6, Fam89b, Cd63, Lcp1

Down-regulated or lower (294):
Prg2, Prps1, Mthfd2, Fn3k, Ldhal1, Cnppd1, Mogs, Cdip1, Nxt1, Arhgap45, Cmtm7, Lmo4, Pdia3, Actl6a, Psma5, Ap2m1, Grk2, Sars1, Rpl23, Pgap6, Igfbp5, Cnot9, Sec11a, Atad2, Dus1l,
Top1, Gmfg, Ints14, Arf5, Thada, Hmgn3, Nsun2, Pcbp1, Rnpep, Psme1, Polr2g, Mki67, Abcf1, Arap1, Clk4, Cyb561a3, Use1, RGD1563521, Rps6, Septin5, Akap17a, Plac8, Tmed7, Rbm10, Rpl12,
Scarb1, Cnot10, Ilk, Cops4, Srsf5, Eif4a1, Prelid1, Nsmaf, Itpa, Tfrc, Vps51, Cdv3l1, Eif4g2, Chd3, Bzw1, Trir, Hmga2, Pdlim1, Snrpel1, Cbfb, Hspe1, Fbxw5, Txnip, Fem1b, Nid2,
Gle1, Pum2, Ap1s2, Cd37, Rrm1, Ip6k1, Tln1, Pts, Tbce, Tpm4, Hnrnpa1, Pitpnb, Glcci1, Hmgb2, Serf2, Lig1, LOC685548, Stk10, Cenpt, Sumo3, Supt16h, Rfc3, Rbm8a, Nudt16l1, Mbd3,
Ppp2r1b, Uba2, Ube2j2, Sfpq, Mgat1, Urod, Btg2, Rnasel, Syk, F5, Tmpo, Eef2, Psmb3, Tmcc2, Cox5a, Gsta2, Stk38, Trim27, Tacr1, Pias1, Tgfbr1, Cnp, Spcs3, Pkib, RGD1561181,
Sirt7, Map4k3, Macroh2a1, Anp32e, Phb2, Rasa3, Dek, Guk1, Il2rg, Sit1, Etf1, Kif15, Rasa1, Mrpl28, Tspan3, Ctbp1, Vwf, Rps3a, Gbe1, Cdipt, Tmem50a, Ptp4a3, Sae1, Dnmt1, Sephs1,
LOC366772, Chd4, Atp5mc2, Sdcbp, Rack1, Akt1, Ankrd13c, Psmc4, Uso1, Nop53, Rpl10a, Ldha, Dpp4, Rps11, Stat2, Bzw2, Rps10, Selenow, Srgn, Rbis, Tcp1, Sf3b2, Ptprj, Psmd2, Cd53,
Fgl2, Sf3b3, Cavin2, Rheb, Tmem223, Mknk1, Tmed9, Fth1, Serbp1, Calm3, Prc1, Psme2, Sptbn1, Tfam, Calm2, Ankrd10, Ebf1, Fhl1, Rb1, Cfl1, Traf3ip3, Kifc1, Nedd8, Zfx, Arhgap11a,
Slc38a2, Katnbl1, Hnrnpk, Dusp7, Phf2, Ptcd3, Ghdc, Rps17, Cxxc5, Atp5mc3, Psmc2, Prph, Arl5c, Dnpep, Vdac3, H2ax, Hmces, B3GNT1, Abi1, Rpsa, Eif2s1, Kel, Hdac1, Fcnb, Pmpca,
Prdx2, Gdi2, Mrps23, Lyar, Slc19a1, Emc10, Wipf1, Eif5, Npm1, Ptpn6, Pik3cd, Adprs, Csrp1, Nnt, C1qbp, Tagln2, Jchain, Mta2, Cd74, Trim28, Rmi1, Gripap1, Fmnl3, Cggbp1, Rere,
Ola1, Atp5mc1, Hnrnpm, Zfand6, S100a4, Ywhah, Cdk1, Ostf1, Flna, Rbpms2, Ddx54, Myh9, Msl2, Lig4, Fermt3, Zup1, Tubb5, Rps15, Mrfap1, Pgls, Cnpy3, Fnbp4, Fcmr, Ubl4a, Ahcy,
Anapc2, Cdk19, Bst1, Ppp1cc, Npy, Dennd4b, Stmn1, Nfe2, Swi5, Blk, Tmem14c, Incenp, Bloc1s2, Akr1a1, Ddx6, Stradb, Cdkn2c, Hp1bp3, Rpl10
